# Genes Up-Regulated In Sst/Npy-expressing Interneurons Of HD Patients Vs Control PMID32681824

Organism: Mus musculus
Source: Enrichr library HDSigDB Mouse 2021
Set type: gene signatures collected for Huntington's disease research
Resource: https://www.hdinhd.org/

Genes (381):
Aatk, Abca2, Abi3bp, Acap3, Acot11, Adamts17, Adamtsl3, Adarb2, Adcy8, Adcy9, Adgrb2, Adgrl1, Aebp1, Ahdc1, Akap13, Akap8l, Aldh1l1, Amer3, Ano4, Ap1s2, Ap2a2, Arap1, Arg2, Arhgap23, Arhgap42,
Arhgap6, Arhgef2, Arnt2, Arpp21, Asic2, Asic4, Baiap2, Bcan, Bcas1, Bcor, Begain, Brd4, Brf1, Brsk1, Btbd2, Cacng2, Cacng8, Cadm1, Cadps2, Calb2, Camk1d, Camk2a, Caskin1, Castor2, Cc2d1a,
Cck, Cdh20, Cdh4, Cdk19, Cdk5rap2, Cdk6, Cercam, Cers4, Chd3, Chd5, Chd7, Chmp1a, Chrna7, Chst11, Chst15, Clic4, Clip2, Clmn, Clpx, Cnn3, Cntn3, Cntn5, Col19a1, Col26a1, Cplx2,
Cpne2, Creb5, Csgalnact1, Ctbp2, Cxcl14, Cybc1, Cyth1, Dag1, Dbn1, Dcakd, Ddr1, Dennd2a, Dennd5a, Dhfr, Dhrsx, Diras2, Dnah9, Dnajc11, Dnm1, Dock1, Dock10, Dock5, Dpp10, Dpp7, Dysf,
Egfr, Elfn2, Eln, Epb41l1, Ephb2, Erbb4, Extl3, Eya1, Fbxl19, Fbxo16, Fbxo36, Fbxo42, Fcho1, Fgfr2, Fkbp5, Flrt1, Fnbp1, Frmpd3, Gabrb2, Gabrg3, Gad2, Gfap, Git1, Glis1, Glis3,
Gna11, Gna12, Gng3, Gng7, Gon4l, Gpc1, Gpr137b, Greb1l, Grid1, Grik1, Grin1, Gse1, Gsn, Hacl2, Hbp1, Hdac10, Hepacam, Hif3a, Hs6st2, Hspa1a, Hspa1b, Htr2c, Il17d, Il1rapl1, Inf2,
Ino80d, Inpp5d, Insig1, Insr, Ints1, Kank1, Kbtbd6, Kbtbd7, Kcnip4, Kcnj3, Kcnq2, Kcnq5, Kcnt2, Kdm2a, Kif3c, Kifc2, Kirrel3, Lama3, Ldb2, Leng8, Lgi4, Lingo1, Lmna, Lmtk3, Lpp,
Lrfn2, Lrig1, Lrmda, Lrp1, Luc7l, Ly6e, Lzts3, Macrod1, Maml2, Map1a, Map3k8, Mapk8ip1, Mapk8ip2, Marf1, Mbp, Megf10, Meis2, Mib1, Mid1, Mindy1, Mms19, Mobp, Msh2, mt-Atp6, mt-Atp8,
mt-Co1, mt-Co2, mt-Co3, mt-Cytb, mt-Nd1, mt-Nd2, mt-Nd3, mt-Nd4, mt-Nd4l, mt-Nd5, Myof, Myrf, Naca, Ncald, Ncdn, Nckap5, Ndrg1, Ndrg2, Ndrg3, Ndst3, Ndufs2, Ndufs7, Nfia, Nfic, Nfix,
Nipsnap1, Nkain1, Npas1, Npas2, Npas3, Nr2e1, Nrp1, Nxn, Odad4, Olfm2, P2rx7, P3h4, Paip2, Pappa, Pard3b, Parva, Pbx3, Pcsk5, Pdk1, Pdzrn3, Pex5l, Pfkl, Phf20, Phldb1, Pik3r1,
Pip4k2a, Pkd1, Pkig, Plcg2, Pld5, Plekhg1, Plxnb1, Pnkp, Praf2, Prox1, Prrc2c, Ptk7, Ptov1, Ptpre, Ptprk, Qrich2, Rab11fip3, Rab37, Rabl6, Ranbp3l, Rapgef3, Rasgef1b, Rbfox1, Rbfox3, Reep2,
Rfc3, Rfx2, Rgs12, Rgs6, Rgs9, Rhbdd2, Rnf144a, Rnf220, Rpl28, Rps27, Rps6ka4, Rrp7a, Ryr1, Sap25, Scin, Scn1b, Sdk1, Selenop, Sez6, Sez6l, Sfmbt2, Sgcz, Sgk1, Sgk3, Sgta,
Shc2, Shisa6, Shroom4, Sipa1l3, Slc1a3, Slc25a23, Slc26a3, Slc27a6, Slc30a10, Slc44a1, Slc5a11, Slc6a8, Slc9a1, Slit2, Slitrk4, Smarca4, Smim14, Sorcs1, Sorcs3, Spaca6, Spindoc, Spp1, Srrm1, Srrm3, St18,
St6galnac3, St8sia5, Stab1, Stk32b, Stk32c, Sumf2, Syn3, Synj2, Syt12, Syt17, Syt7, Tapbp, Tbc1d24, Tbl1x, Tecpr2, Thra, Thsd7b, Tle2, Tll1, Tmem132e, Tmem59l, Tmod1, Tmtc2, Tppp, Trabd,
Trhde, Trip4, Trpm3, Tshz2, Ttc12, Ttf2, Uhrf2, Unc13c, Usp4, Vash1, Vav3, Vsig10, Vwc2, Vwc2l, Washc1, Wbp1l, Wdr18, Yjefn3, Ypel2, Zbtb16, Zbtb46, Zc3h3, Zeb2, Zer1, Zfhx3,
Zfhx4, Zfpm2, Zfr2, Zfyve28, Zmat4, Zmiz1

Study: PMID:32681824
